Set: CPC017 A549 6H-cimetidine-10.0
Species: Homo sapiens
Database: Enrichr library LINCS L1000 Chem Pert
Set type: genes differentially expressed after treatment with a drug or compound
Resource: https://clue.io/

Up-regulated or higher (63):
AKAP13 ANAPC5 ANK2 BCL7C CALU CCDC30 CCL2 CDC14A CEP76 CFAP68 COPS7B CPD CTSL CUL4B CXCR4 DNMT1 EXT1 GMFB GOSR1 HSPA8 HUNK HUS1 ICAM2 IDH3B IDUA
IGHMBP2 INTS9 ITGB1BP1 JUN KAT8 KAZN KRT5 L1CAM LAMP2 LMX1B LOX LRPAP1 MTHFD2 NPBWR2 NPR1 OR10J1 PAX4 PCLAF PDK3 PGAM1 PMP22 PPFIBP2 PPIA PPP1R14B PRAMEF11
PSG3 PWP1 REEP4 SGF29 TALDO1 TANC2 TBC1D1 TCF12 TCF20 TGFB2 TJAP1 WNT7A WSB2

Down-regulated or lower (39):
- CPS1 (carbamoyl-phosphate synthase 1)
- AKR1C1 (aldo-keto reductase family 1 member C1)
- CPS1-IT1 (CPS1 intronic transcript 1)
- EIF5A (eukaryotic translation initiation factor 5A)
- PRKAR1A (protein kinase cAMP-dependent type I regulatory subunit alpha)
- EHD1 (EH domain containing 1)
- ABHD5 (abhydrolase domain containing 5, lysophosphatidic acid acyltransferase)
- EVA1B (eva-1 homolog B)
- HLTF (helicase like transcription factor)
- AP3S2 (adaptor related protein complex 3 subunit sigma 2)
- CTNND1 (catenin delta 1)
- ATP6V1E1 (ATPase H+ transporting V1 subunit E1)
- CREBL2 (cAMP responsive element binding protein like 2)
- ABCC3 (ATP binding cassette subfamily C member 3)
- PRKAR1B (protein kinase cAMP-dependent type I regulatory subunit beta)
- HEATR1 (HEAT repeat containing 1)
- AKT3 (AKT serine/threonine kinase 3)
- CEP135 (centrosomal protein 135)
- ILK (integrin linked kinase)
- CDADC1 (cytidine and dCMP deaminase domain containing 1)
- ARHGAP35 (Rho GTPase activating protein 35)
- GOLGA1 (golgin A1)
- HLF (HLF transcription factor, PAR bZIP family member)
- ADGRB3 (adhesion G protein-coupled receptor B3)
- GPATCH8 (G-patch domain containing 8)
- DENR (density regulated re-initiation and release factor)
- AMZ2 (archaelysin family metallopeptidase 2)
- GAPDH (glyceraldehyde-3-phosphate dehydrogenase)
- BBX (BBX high mobility group box domain containing)
- ACSBG1 (acyl-CoA synthetase bubblegum family member 1)
- HTR3A (5-hydroxytryptamine receptor 3A)
- C6orf62 (chromosome 6 open reading frame 62)
- ADCY2 (adenylate cyclase 2)
- AMT (aminomethyltransferase)
- CHCHD7 (coiled-coil-helix-coiled-coil-helix domain containing 7)
- DLG3 (discs large MAGUK scaffold protein 3)
- NOP14-AS1 (NOP14 antisense RNA 1)
- DKK3 (dickkopf Wnt signaling pathway inhibitor 3)
- ATP6V0E2 (ATPase H+ transporting V0 subunit e2)
